Gene list: CPC007 A549 24H-t5323840-10.0
Species: Homo sapiens
Database: Enrichr library LINCS L1000 Chem Pert
Set type: genes differentially expressed after treatment with a drug or compound
Resource: https://clue.io/

Up-regulated or higher (86):
ATXN2L AHNAK EZH2 ERLIN1 KCNK5 SYK HDAC6 CBL HADH VIPAS39 CA4 FAM149B1 STK10 PTMA CYP3A43 PHKB CLN8 CACNG5 RTN2 BHLHE40 SLC37A4 ATP11A HEBP1 ADAP2 CEP131
NALF1 SLC5A6 ZNF83 CHD8 FOSL1 DSN1 BBS4 ARHGAP28 AKR1B1 CDHR1 RAE1 XBP1 HLTF SOX11 ZNF821 UMPS JPT2 CFLAR APBB2 CCHCR1 DDX4 CNPY2 IKBKE SEC22B HNF4G
AMDHD2 HEG1 CARMIL1 CCR9 ABCA5 DBI FAM153A HSPG2 PMM2 BCR AASS LMO4 FBXO7 CROCC ADRA1A HLF EIF2B3 CACNG4 XPNPEP1 CLDN7 ASMTL AP1M2 IGFBP6 HOXA11 SH3BP5
IKBKB CDC40 DNASE1L1 HOMER2 TANK ABCA4 ABCF2 DR1 EMC7 KDM5A CHMP1B

Down-regulated or lower (100):
ABCG1 ACKR4 ADCK2 ADGRB3 AICDA AKAP13 AKT1 AKTIP ANKRD12 AP3S2 ARHGEF6 ARTN ASCL1 ATP2A2 ATP2A3 ATP5ME ATP6V0E1 B3GNT3 BCAT1 BMAL1 BTN3A1 CASKIN2 CASP10 CBLB CCT8L2
CCZ1 CD40 CD68 CD81 CDK1 CDK16 CDKN2D CENPN CHERP CHL1 CHN1 CLN3 COPS8 CPOX CRB1 CTAG2 CUL5 DDX19A DECR1 DHX9 DICER1 DNAH3 DRD1 DUSP2 EMX1
EP300 ERG ERG28 FGF18 FUBP1 GBE1 GFAP GINS2 GJB3 GNG5 GPRASP3 HESX1 IFT81 KAZN KIF17 KIR3DX1 LAIR1 LBR LHCGR LRTM1 MAPKBP1 MOG NAV2 NEU2 NOLC1
NOS3 NPR2 NTRK2 NUP62 P2RY2 PARP2 PGGHG PGM1 PIGF PLS1 PMAIP1 PROS1 PSME3IP1 PSORS1C2 QTGAL RACK1 RETREG2 SESN1 SPAG1 TAPBPL TMCO1 TMEM109 TMEM97 TP53BP1 WASF3
